# BRD-A84524947_1-(3,4-bis(benzyloxy)-2,5-difluorophenyl)-2-(methylamino)ethanol KLK-37_A375_6.0_h_10.0_um

Organism: Homo sapiens
Source: Harmonizome dataset LINCS L1000 CMAP Signatures of Differentially Expressed Genes for Small Molecules
Set type: small molecule perturbation
Association: gene-small molecule associations by differential expression of gene following small molecule perturbation
Measurement: gene expression by L1000 assay

Increased expression (44):
- ADIRF (adipogenesis regulatory factor)
- BTG2 (BTG anti-proliferation factor 2)
- C1orf115 (chromosome 1 open reading frame 115)
- CD163 (CD163 molecule)
- CDKN1B (cyclin dependent kinase inhibitor 1B)
- CPVL (carboxypeptidase vitellogenic like)
- CTSB (cathepsin B)
- DLK1 (delta like non-canonical Notch ligand 1)
- DUSP4 (dual specificity phosphatase 4)
- ENPP1 (ectonucleotide pyrophosphatase/phosphodiesterase 1)
- EPS8 (EGFR pathway substrate 8, signaling adaptor)
- F13A1 (coagulation factor XIII A chain)
- FADS1 (fatty acid desaturase 1)
- FASN (fatty acid synthase)
- GLUL (glutamate-ammonia ligase)
- HMGCS1 (3-hydroxy-3-methylglutaryl-CoA synthase 1)
- HMOX1 (heme oxygenase 1)
- HSPB7 (heat shock protein family B (small) member 7)
- IDH2 (isocitrate dehydrogenase (NADP(+)) 2)
- INSIG1 (insulin induced gene 1)
- ISLR (immunoglobulin superfamily containing leucine rich repeat)
- LMO4 (LIM domain only 4)
- MAGEA3 (MAGE family member A3)
- MAGEA6 (MAGE family member A6)
- MME (membrane metalloendopeptidase)
- NEAT1 (nuclear paraspeckle assembly transcript 1)
- NEFH (neurofilament heavy chain)
- NGRN (neugrin, neurite outgrowth associated)
- NUPR1 (nuclear protein 1, transcriptional regulator)
- PEG3 (paternally expressed 3)
- PIR (pirin)
- RELB (RELB proto-oncogene, NF-kB subunit)
- RPS6KA2 (ribosomal protein S6 kinase A2)
- RRBP1 (ribosome binding protein 1)
- S100A8 (S100 calcium binding protein A8)
- S100A9 (S100 calcium binding protein A9)
- SCD (stearoyl-CoA desaturase)
- SERPINF1 (serpin family F member 1)
- SFN (stratifin)
- SLC7A8 (solute carrier family 7 member 8)
- SQSTM1 (sequestosome 1)
- SRC (SRC proto-oncogene, non-receptor tyrosine kinase)
- TNS1 (tensin 1)
- WDTC1 (WD and tetratricopeptide repeats 1)

Decreased expression (21):
PTGER4 TFPI2 PRSS23 PLK2 1060P11.3 GRIA2 AHR WFDC2 MYOF RASGRP1 CCN1 SERPINB9 IFITM3 SORBS2 BBOX1 EFEMP1 CITED2 CXADR POSTN F2RL1 CDC42
